CRCGN010_HEPG2_24H:L23
Homo sapiens, Harmonizome dataset Carcinogenome Chemical Perturbation Carcinogenicity Signatures

sulfuric acid compound with 2-methyl-1,4-benzenediamine (1:1) 1.31 um perturbation at 24 h in HEPG2 (Carcinogenome)

Set type: small molecule perturbation
Association: gene-small molecule perturbation associations by differential expression of gene following small molecule perturbation
Measurement: gene expression by L1000 assay

Increased expression (57):
- PPARG (peroxisome proliferator activated receptor gamma)
- RPL39L (ribosomal protein L39 like)
- P4HTM (prolyl 4-hydroxylase, transmembrane)
- LYN (LYN proto-oncogene, Src family tyrosine kinase)
- MOK (MOK protein kinase)
- BTK (Bruton tyrosine kinase)
- CHMP6 (charged multivesicular body protein 6)
- IKBKE (inhibitor of nuclear factor kappa B kinase subunit epsilon)
- CHN1 (chimerin 1)
- TATDN2 (TatD DNase domain containing 2)
- MINDY1 (MINDY lysine 48 deubiquitinase 1)
- AMDHD2 (amidohydrolase domain containing 2)
- SATB1 (SATB homeobox 1)
- TREM1 (triggering receptor expressed on myeloid cells 1)
- EAPP (E2F associated phosphoprotein)
- JADE2 (jade family PHD finger 2)
- ADO (2-aminoethanethiol dioxygenase)
- BATF3 (basic leucine zipper ATF-like transcription factor 3)
- TIAM1 (TIAM Rac1 associated GEF 1)
- HLA-DMA (major histocompatibility complex, class II, DM alpha)
- E2F2 (E2F transcription factor 2)
- VAT1 (vesicle amine transport 1)
- LY86 (lymphocyte antigen 86)
- DCUN1D4 (defective in cullin neddylation 1 domain containing 4)
- SRC (SRC proto-oncogene, non-receptor tyrosine kinase)
- GAA (alpha glucosidase)
- NOSIP (nitric oxide synthase interacting protein)
- HMOX1 (heme oxygenase 1)
- SLC35A3 (solute carrier family 35 member A3)
- STIMATE (STIM activating enhancer)
- RPP38 (ribonuclease P/MRP subunit p38)
- TIMM22 (translocase of inner mitochondrial membrane 22)
- BNIP1 (BCL2 interacting protein 1)
- RAB20 (RAB20, member RAS oncogene family)
- CD80 (CD80 molecule)
- VAV1 (vav guanine nucleotide exchange factor 1)
- DOCK2 (dedicator of cytokinesis 2)
- PRKCH (protein kinase C eta)
- ZNF552 (zinc finger protein 552)
- COPZ1 (coat protein complex I subunit zeta 1)
- CD33 (CD33 molecule)
- UST (uronyl 2-sulfotransferase)
- TGFBR2 (transforming growth factor beta receptor 2)
- PLSCR3 (phospholipid scramblase 3)
- LPAR2 (lysophosphatidic acid receptor 2)
- NFU1 (NFU1 iron-sulfur cluster scaffold)
- PPP1R17 (protein phosphatase 1 regulatory subunit 17)
- PEX11A (peroxisomal biogenesis factor 11 alpha)
- MTMR11 (myotubularin related protein 11)
- CAMTA2 (calmodulin binding transcription activator 2)
- WDR4 (WDR4 tRNA N7-guanosine methyltransferase non-catalytic subunit)
- PLCD1 (phospholipase C delta 1)
- IRAK4 (interleukin 1 receptor associated kinase 4)
- DIPK1A (divergent protein kinase domain 1A)
- TAOK3 (TAO kinase 3)
- FSD1 (fibronectin type III and SPRY domain containing 1)
- RFC4 (replication factor C subunit 4)

Decreased expression (44):
GNAS OXA1L IARS2 PEG10 HERPUD1 COG7 NISCH KDM3A GTPBP8 MRPS2 CD320 HSPB1 TLCD3A STUB1 CCNB2 MAPK13 EIF5 SMNDC1 PRPF4 CCNB1 CRELD2 PPOX HMGCS1 SUPV3L1 ZNF514
MAP4K4 AHCY MAP9 BAZ2B FBXW7 GOLT1A IDH1 PPP2R5E LUC7L NRIP1 DNAJC10 DNAJB6 GOLGA6L9 ITFG1 TTBK2 CDK5R2 SLC25A3 CCDC181 RAI14
